FOXP1 KD HUMAN GSE51382 CREEDSID GENE 1435 UP
Homo sapiens, ChEA3 benchmark signatures

Content: genes that go up after a single transcription factor is knocked out, knocked down or overexpressed (GEO study)

Genes (237):
RNGTT, PSMD14, RPL35, RPL6, NDUFA6, POLR2L, PNOC, CACYBP, TMA7, RASSF6, EZR, TPD52, VOPP1, RPS19, TMSB4X, MORF4L1, TMED8, HSPH1, FCRL3, GINS1, NAA38, UBA52, GCH1, DHX15, NDUFA12,
GAPDH, COX7A2, CDK1, GLRX5, FABP5, CDC123, RPS7, DLEU2, LSM7, NARS1, TUBA1B, CD83, AIM2, NAE1, RPS11, PSMB6, RPS20, TMBIM4, MT-CO1, CALM2, GRAMD1C, RPS5, NHP2, RPL36A, COXFA4,
RPL26, SMAD1, TALDO1, WDR82, RPL18, HMMR, PCNA, BASP1, SRP9, CCNA2, RRM2B, RPS25, HSPA4, UBE2J1, H4C3, RPL22L1, DCK, NDUFA7, PTGES3, RUMY4, OAZ1, CDKN3, SLC25A46, TCEA1, SATB2,
HIF1A, RPA3, GNG11, RPS26, MCUB, RPLP0P6, PDCD10, EEF1A1, CDR2, SERF2, NOP10, PNRC2, SNRPG, MAD1L1, ARL6IP1, AHSA1, H2AZ1, RPSA, RPS3A, LBR, FKBP3, ACYP1, RRM2, MIR1244-3, ELF1,
DAPL1, SRSF9, RPL11, YWHAB, IFI16, PSMB1, UBC, BOLA2, SPCS1, RAP1B, CCT2, CSTB, PEG10, RGS13, LRRC8D, DAAM1, DNAJA1, TMEM147, IRF2BPL, MME, SNRPD2, PRPSAP2, EEF1A1P9, NDUFB9, RPL8,
CD27, CCL22, BLOC1S6, ATP5MF, UQCRB, RPS23, SH3BP5, TBCA, SLIRP, RPL17, SH3BGRL, RPS12, CCT6A, TMX2, GARS1, HNRNPAB, ARL8B, BOLA3, HMGN2, LPP, ZNF106, ATF4, LRR1, LDHB, SDCBP,
LDHA, CRNDE, PEBP1, PSMC5, DARS1, RBBP7, COX6A1, RPLP2, HSPA5, SET, IMMT, GADD45A, MMADHC, RPL30, RPL32, PSMA7, DNMT1, RB1CC1, CFAP20, RPS4X, AICDA, MDFIC, SMC4, H3-3B, PET100,
EEF1B2, CLTC, GABARAPL3, ATP5MK, DDX5, HSP90AB1, BBOX1, RPS6, RAD23B, PSMA4, EIF4A2, MRPL32, CHCHD1, LAMTOR1, ATP6V1E1, UBE2C, TMEM14B, CXCR4, ARHGEF18, HSP90AA1, FAU, SMCO4, CCT7, RPS18, LRBA,
NDUFAB1, PTP4A2, MRFAP1, RPS21, RPL41, EIF3H, UBL5, ATP5MG, USP53, WASF1, JCHAIN, COX6C, H2BC12, SETP4, CKS1B, EIF2AK3, RPL27, BMP7, NME1, MTCH2, DEK, KARS1, DYNLL1, HSPD1, SNRPB,
GHITM, IMP4, EXOSC9, NSA2, HPRT1, GLO1, SLC25A33, SYAP1, TP53INP1, ATP5F1A, SMNDC1, ANKRD36BP2
